Organism: Homo sapiens
Source: Harmonizome dataset CMAP Signatures of Differentially Expressed Genes for Small Molecules
Set type: small molecule perturbation
Association: gene-small molecule associations by differential expression of gene following small molecule perturbation
Measurement: gene expression by microarray

Increased expression (99):
- ABHD2 (abhydrolase domain containing 2, acylglycerol lipase)
- ABHD6 (abhydrolase domain containing 6, acylglycerol lipase)
- ACP3 (acid phosphatase 3)
- ACSM3 (acyl-CoA synthetase medium chain family member 3)
- AMDHD2 (amidohydrolase domain containing 2)
- ANGEL2 (angel homolog 2)
- ANGPT2 (angiopoietin 2)
- AP4S1 (adaptor related protein complex 4 subunit sigma 1)
- AQP9 (aquaporin 9)
- ARID4B (AT-rich interaction domain 4B)
- ATXN2L (ataxin 2 like)
- AURKA (aurora kinase A)
- B3GALT4 (beta-1,3-galactosyltransferase 4)
- BAZ2A (bromodomain adjacent to zinc finger domain 2A)
- BGLAP (bone gamma-carboxyglutamate protein)
- BTN3A1 (butyrophilin subfamily 3 member A1)
- CACNB4 (calcium voltage-gated channel auxiliary subunit beta 4)
- CAMTA2 (calmodulin binding transcription activator 2)
- CAPN2 (calpain 2)
- CARD10 (caspase recruitment domain family member 10)
- CAV2 (caveolin 2)
- CCDC85C (coiled-coil domain containing 85C)
- CES3 (carboxylesterase 3)
- CRY2 (cryptochrome circadian regulator 2)
- CSN3 (casein kappa)
- DCAF17 (DDB1 and CUL4 associated factor 17)
- DCAF4 (DDB1 and CUL4 associated factor 4)
- DOLK (dolichol kinase)
- DUSP4 (dual specificity phosphatase 4)
- EIF1 (eukaryotic translation initiation factor 1)
- ENC1 (ectodermal-neural cortex 1)
- EPS8L1 (EPS8 signaling adaptor L1)
- FHL1 (four and a half LIM domains 1)
- FST (follistatin)
- FZR1 (fizzy and cell division cycle 20 related 1)
- GATM (glycine amidinotransferase)
- GFRA1 (GDNF family receptor alpha 1)
- GPATCH4 (G-patch domain containing 4 (gene/pseudogene))
- GRSF1 (G-rich RNA sequence binding factor 1)
- GUK1 (guanylate kinase 1)
- HIF1AN (hypoxia inducible factor 1 subunit alpha inhibitor)
- HIPK3 (homeodomain interacting protein kinase 3)
- HOXA1 (homeobox A1)
- HOXA10 (homeobox A10)
- IFI6 (interferon alpha inducible protein 6)
- IL27RA (interleukin 27 receptor subunit alpha)
- ING2 (inhibitor of growth family member 2)
- ITGA2B (integrin subunit alpha 2b)
- KCTD20 (potassium channel tetramerization domain containing 20)
- KIF5C (kinesin family member 5C)
- KPLCE (KPRP N-terminal and LCE C-terminal like protein)
- KRT24 (keratin 24)
- LAIR2 (leukocyte associated immunoglobulin like receptor 2)
- LILRA2 (leukocyte immunoglobulin like receptor A2)
- LIMK2 (LIM domain kinase 2)
- LMTK2 (lemur tail kinase 2)
- MAML3 (mastermind like transcriptional coactivator 3)
- MAOA (monoamine oxidase A)
- MAP4 (microtubule associated protein 4)
- MBNL2 (muscleblind like splicing regulator 2)
- MRTFB (myocardin related transcription factor B)
- MTUS1 (microtubule associated scaffold protein 1)
- NR1H3 (nuclear receptor subfamily 1 group H member 3)
- NUDT18 (nudix hydrolase 18)
- NUPR1 (nuclear protein 1, transcriptional regulator)
- OAZ3 (ornithine decarboxylase antizyme 3)
- OLIG2 (oligodendrocyte transcription factor 2)
- OSBPL10 (oxysterol binding protein like 10)
- OTULINL (OTU deubiquitinase with linear linkage specificity like)
- PARP3 (poly(ADP-ribose) polymerase family member 3)
- PFKFB2 (6-phosphofructo-2-kinase/fructose-2,6-biphosphatase 2)
- PLCD1 (phospholipase C delta 1)
- PLCG1 (phospholipase C gamma 1)
- POFUT1 (protein O-fucosyltransferase 1)
- PPARA (peroxisome proliferator activated receptor alpha)
- PVR (PVR cell adhesion molecule)
- RDX (radixin)
- RHOB (ras homolog family member B)
- RPAIN (RPA interacting protein)
- RPL23AP32 (ribosomal protein L23a pseudogene 32)
- SAP30 (Sin3A associated protein 30)
- SDHB (succinate dehydrogenase complex iron sulfur subunit B)
- SEMA4G (semaphorin 4G)
- SHANK2 (SH3 and multiple ankyrin repeat domains 2)
- SIT1 (signaling threshold regulating transmembrane adaptor 1)
- SLAMF7 (SLAM family member 7)
- SP140 (SP140 nuclear body protein)
- SPOCK2 (SPARC (osteonectin), cwcv and kazal like domains proteoglycan 2)
- STK3 (serine/threonine kinase 3)
- TBC1D1 (TBC1 domain family member 1)
- TM4SF20 (transmembrane 4 L six family member 20)
- TMCC1 (transmembrane and coiled-coil domain family 1)
- TMEM63A (transmembrane protein 63A)
- TMPRSS6 (transmembrane serine protease 6)
- TNKS (tankyrase)
- TRPS1 (transcriptional repressor GATA binding 1)
- VPS9D1 (VPS9 domain containing 1)
- WWTR1 (WW domain containing transcription regulator 1)
- XRCC6 (X-ray repair cross complementing 6)

Decreased expression (98):
- ABCC2 (ATP binding cassette subfamily C member 2)
- ARFGAP1 (ARF GTPase activating protein 1)
- ARHGEF38 (Rho guanine nucleotide exchange factor 38)
- ARMCX4 (armadillo repeat containing X-linked 4)
- BCAR3 (BCAR3 adaptor protein, NSP family member)
- BTF3P12 (basic transcription factor 3 pseudogene 12)
- C5AR1 (complement C5a receptor 1)
- C8A (complement C8 alpha chain)
- CASS4 (Cas scaffold protein family member 4)
- CBLIF (cobalamin binding intrinsic factor)
- CCDC92 (coiled-coil domain containing 92)
- CCL27 (C-C motif chemokine ligand 27)
- CCL4 (C-C motif chemokine ligand 4)
- CCRL2 (C-C motif chemokine receptor like 2)
- CD79B (CD79b molecule)
- CDHR2 (cadherin related family member 2)
- CDK3 (cyclin dependent kinase 3)
- CDON (cell adhesion associated, oncogene regulated)
- CENPB (centromere protein B)
- CEP97 (centrosomal protein 97)
- CGA (glycoprotein hormones, alpha polypeptide)
- CNN1 (calponin 1)
- CROT (carnitine O-octanoyltransferase)
- CRYGC (crystallin gamma C)
- CTNNBIP1 (catenin beta interacting protein 1)
- DDN (dendrin)
- DOK3 (docking protein 3)
- DSPP (dentin sialophosphoprotein)
- DZANK1 (double zinc ribbon and ankyrin repeat domains 1)
- ENTPD5 (ectonucleoside triphosphate diphosphohydrolase 5)
- EYA3 (EYA transcriptional coactivator and phosphatase 3)
- FBXL2 (F-box and leucine rich repeat protein 2)
- FGF23 (fibroblast growth factor 23)
- FLT4 (fms related receptor tyrosine kinase 4)
- FOSB (FosB proto-oncogene, AP-1 transcription factor subunit)
- FUT8 (fucosyltransferase 8)
- GNG7 (G protein subunit gamma 7)
- GPR68 (G protein-coupled receptor 68)
- H2AC13 (H2A clustered histone 13)
- H2AC14 (H2A clustered histone 14)
- H2BC15 (H2B clustered histone 15)
- H3C8 (H3 clustered histone 8)
- HAMP (hepcidin antimicrobial peptide)
- HPR (haptoglobin-related protein)
- IFNA14 (interferon alpha 14)
- IFT140 (intraflagellar transport 140)
- IL2 (interleukin 2)
- KDM8 (lysine demethylase 8 (putative))
- KLHL36 (kelch like family member 36)
- KRT81 (keratin 81)
- LTC4S (leukotriene C4 synthase)
- LY6D (lymphocyte antigen 6 family member D)
- METTL16 (methyltransferase 16, RNA N6-adenosine)
- MICOS10P1 (MICOS10 pseudogene 1)
- MRAS (muscle RAS oncogene homolog)
- MTSS2 (MTSS I-BAR domain containing 2)
- MXD3 (MAX dimerization protein 3)
- NACA2 (nascent polypeptide associated complex subunit alpha 2)
- NAG18
- NKX3-2 (NK3 homeobox 2)
- NNAT (neuronatin)
- NPFFR1 (neuropeptide FF receptor 1)
- NXF2 (nuclear RNA export factor 2)
- P3H1 (prolyl 3-hydroxylase 1)
- PGAP4 (post-GPI attachment to proteins GalNAc transferase 4)
- PIPOX (pipecolic acid and sarcosine oxidase)
- PKD1L1-AS1 (PKD1L1 antisense RNA 1)
- PKD2L2 (polycystin 2 like 2, transient receptor potential cation channel)
- PLA2G1B (phospholipase A2 group IB)
- PLAT (plasminogen activator, tissue type)
- POLH (DNA polymerase eta)
- POLL (DNA polymerase lambda)
- PPFIA4 (PPFI scaffold protein A4)
- PRF1 (perforin 1)
- RAB33B (RAB33B, member RAS oncogene family)
- RAPSN (receptor associated protein of the synapse)
- RHBDF2 (rhomboid 5 homolog 2)
- RIN2 (Ras and Rab interactor 2)
- RNF126P1 (ring finger protein 126 pseudogene 1)
- SERPINI2 (serpin family I member 2)
- SIX3 (SIX homeobox 3)
- SLC12A8 (solute carrier family 12 member 8)
- SMR3A (submaxillary gland androgen regulated protein 3A)
- SPACA9 (sperm acrosome associated 9)
- SPTLC3 (serine palmitoyltransferase long chain base subunit 3)
- SYTL2 (synaptotagmin like 2)
- TMEM212 (transmembrane protein 212)
- TNFRSF14 (TNF receptor superfamily member 14)
- TNFRSF8 (TNF receptor superfamily member 8)
- TNNT1 (troponin T1, slow skeletal type)
- TNS2 (tensin 2)
- TRAPPC14 (trafficking protein particle complex subunit 14)
- TRMT9B (tRNA methyltransferase 9B (putative))
- TRNAU1AP (tRNA selenocysteine 1 associated protein 1)
- VEGFC (vascular endothelial growth factor C)
- VN1R1 (vomeronasal 1 receptor 1)
- ZNF623 (zinc finger protein 623)
- ZNF668 (zinc finger protein 668)

Gene set: fulvestrant-2665
